Terfenadine_SNU-1
Homo sapiens, Harmonizome dataset Tahoe Therapeutics Tahoe 100M Perturbation Atlas

Terfenadine perturbation in SNU-1 cell line (Tahoe Therapeutics)

Set type: drug perturbation
Association: gene-drug perturbation associations by differential expression of gene following drug perturbation
Measurement: gene expression by RNA-seq

Increased expression (100):
- EEF2 (eukaryotic translation elongation factor 2)
- CITED2 (Cbp/p300 interacting transactivator with ED-rich tail 2)
- HDAC9 (histone deacetylase 9)
- RPS8 (ribosomal protein S8)
- ENO2 (enolase 2)
- ZEB1 (zinc finger E-box binding homeobox 1)
- RPS12 (ribosomal protein S12)
- RPL35A (ribosomal protein L35a)
- KMT2E (lysine methyltransferase 2E (inactive))
- BNIP3 (BCL2 interacting protein 3)
- TMF1 (TATA element modulatory factor 1)
- PDE4D (phosphodiesterase 4D)
- RPS3 (ribosomal protein S3)
- RPS2 (ribosomal protein S2)
- TXNRD1 (thioredoxin reductase 1)
- DUSP4 (dual specificity phosphatase 4)
- CD55 (CD55 molecule (Cromer blood group))
- NCEH1 (neutral cholesterol ester hydrolase 1)
- CRIM1 (cysteine rich transmembrane BMP regulator 1)
- BNIP3L (BCL2 interacting protein 3 like)
- PABPC1 (poly(A) binding protein cytoplasmic 1)
- ITGB1 (integrin subunit beta 1)
- BACH2 (BACH transcriptional regulator 2)
- MINDY2 (MINDY lysine 48 deubiquitinase 2)
- RPL37A (ribosomal protein L37a)
- BMP2K (BMP2 inducible kinase)
- PDGFC (platelet derived growth factor C)
- ERO1A (endoplasmic reticulum oxidoreductase 1 alpha)
- NCKAP1 (NCK associated protein 1)
- GOLGA4 (golgin A4)
- ARIH1 (ariadne RBR E3 ubiquitin protein ligase 1)
- ZFAND3 (zinc finger AN1-type containing 3)
- JMJD1C (jumonji domain containing 1C)
- ARL4C (ARF like GTPase 4C)
- PYGB (glycogen phosphorylase B)
- RB1CC1 (RB1 inducible coiled-coil 1)
- KIF5B (kinesin family member 5B)
- ANXA1 (annexin A1)
- GBE1 (1,4-alpha-glucan branching enzyme 1)
- VMP1 (vacuole membrane protein 1)
- EIF1 (eukaryotic translation initiation factor 1)
- CRY1 (cryptochrome circadian regulator 1)
- RACK1 (receptor for activated C kinase 1)
- PGK1 (phosphoglycerate kinase 1)
- EXT1 (exostosin glycosyltransferase 1)
- PPP3CA (protein phosphatase 3 catalytic subunit alpha)
- KLF6 (KLF transcription factor 6)
- MXI1 (MAX interactor 1, dimerization protein)
- PRRC2C (proline rich coiled-coil 2C)
- PICALM (phosphatidylinositol binding clathrin assembly protein)
- SCD (stearoyl-CoA desaturase)
- MT2A (metallothionein 2A)
- NUP153 (nucleoporin 153)
- FLNB (filamin B)
- RTN4 (reticulon 4)
- ANKRD17 (ankyrin repeat domain 17)
- EZR (ezrin)
- ZNF608 (zinc finger protein 608)
- PLXNA1 (plexin A1)
- CUL3 (cullin 3)
- SEC62 (SEC62 preprotein translocation factor)
- CSNK1A1 (casein kinase 1 alpha 1)
- NFE2L1 (NFE2 like bZIP transcription factor 1)
- RBMS2 (RNA binding motif single stranded interacting protein 2)
- PUM2 (pumilio RNA binding family member 2)
- HERC4 (HECT and RLD domain containing E3 ubiquitin protein ligase 4)
- ARID1A (AT-rich interaction domain 1A)
- TGFBR3 (transforming growth factor beta receptor 3)
- BIRC6 (baculoviral IAP repeat containing 6)
- SRRM2 (serine/arginine repetitive matrix 2)
- TMEM65 (transmembrane protein 65)
- ANKRD12 (ankyrin repeat domain 12)
- HOOK2 (hook microtubule tethering protein 2)
- ZNF148 (zinc finger protein 148)
- KDM6A (lysine demethylase 6A)
- UBE2R2 (ubiquitin conjugating enzyme E2 R2)
- PDZD8 (PDZ domain containing 8)
- RPL37 (ribosomal protein L37)
- NACA (nascent polypeptide associated complex subunit alpha)
- ELOVL5 (ELOVL fatty acid elongase 5)
- FLNA (filamin A)
- ANKIB1 (ankyrin repeat and IBR domain containing 1)
- CCSER2 (coiled-coil serine rich protein 2)
- BRD4 (bromodomain containing 4)
- MLLT10 (MLLT10 histone lysine methyltransferase DOT1L cofactor)
- GAPVD1 (GTPase activating protein and VPS9 domains 1)
- SLC7A11 (solute carrier family 7 member 11)
- XPO6 (exportin 6)
- CHD7 (chromodomain helicase DNA binding protein 7)
- ZNF292 (zinc finger protein 292)
- PNISR (PNN interacting serine and arginine rich protein)
- EGLN1 (egl-9 family hypoxia inducible factor 1)
- COG5 (component of oligomeric golgi complex 5)
- RPL26 (ribosomal protein L26)
- SET (SET nuclear proto-oncogene)
- SGMS1 (sphingomyelin synthase 1)
- OSBPL8 (oxysterol binding protein like 8)
- UBE2E1 (ubiquitin conjugating enzyme E2 E1)
- ATF4 (activating transcription factor 4)
- SPRY4 (sprouty RTK signaling antagonist 4)

Decreased expression (100):
- AHNAK (AHNAK nucleoprotein)
- GAPDH (glyceraldehyde-3-phosphate dehydrogenase)
- VCL (vinculin)
- CPED1 (cadherin like and PC-esterase domain containing 1)
- HSP90B1 (heat shock protein 90 beta family member 1)
- HSPA5 (heat shock protein family A (Hsp70) member 5)
- PKM (pyruvate kinase M1/2)
- BMP10 (bone morphogenetic protein 10)
- IMMP2L (inner mitochondrial membrane peptidase subunit 2)
- CACNB4 (calcium voltage-gated channel auxiliary subunit beta 4)
- HNRNPA2B1 (heterogeneous nuclear ribonucleoprotein A2/B1)
- PTMA (prothymosin alpha)
- B3GALT1 (beta-1,3-galactosyltransferase 1)
- TNFRSF11B (TNF receptor superfamily member 11b)
- FOXP1 (forkhead box P1)
- FHIT (fragile histidine triad diadenosine triphosphatase)
- NPAS2 (neuronal PAS domain protein 2)
- TTC28 (tetratricopeptide repeat domain 28)
- PDE4B (phosphodiesterase 4B)
- CAMKMT (calmodulin-lysine N-methyltransferase)
- GLI3 (GLI family zinc finger 3)
- STAT1 (signal transducer and activator of transcription 1)
- CYB5B (cytochrome b5 type B)
- RPS6 (ribosomal protein S6)
- ZMYND8 (zinc finger MYND-type containing 8)
- RFC3 (replication factor C subunit 3)
- RBMS3 (RNA binding motif single stranded interacting protein 3)
- RHOA (ras homolog family member A)
- RAD51B (RAD51 paralog B)
- DLG1 (discs large MAGUK scaffold protein 1)
- HSPD1 (heat shock protein family D (Hsp60) member 1)
- SLC1A3 (solute carrier family 1 member 3)
- AGAP1 (ArfGAP with GTPase domain, ankyrin repeat and PH domain 1)
- SLC5A3 (solute carrier family 5 member 3)
- FUS (FUS DNA/RNA binding protein)
- POTEF (POTE ankyrin domain family member F)
- INPP4B (inositol polyphosphate-4-phosphatase type II B)
- RRBP1 (ribosome binding protein 1)
- CALM2 (calmodulin 2)
- GLI2 (GLI family zinc finger 2)
- SMC4 (structural maintenance of chromosomes 4)
- GNB1 (G protein subunit beta 1)
- CSE1L (chromosome segregation 1 like)
- TMSB4X (thymosin beta 4 X-linked)
- EXOC4 (exocyst complex component 4)
- RPS19 (ribosomal protein S19)
- CANX (calnexin)
- ZNFX1 (zinc finger NFX1-type containing 1)
- EML4 (EMAP like 4)
- HSP90AB1 (heat shock protein 90 alpha family class B member 1)
- SDK1 (sidekick cell adhesion molecule 1)
- GSE1 (Gse1 coiled-coil protein)
- S100A10 (S100 calcium binding protein A10)
- STT3B (STT3 oligosaccharyltransferase complex catalytic subunit B)
- MYO5C (myosin VC)
- PARP14 (poly(ADP-ribose) polymerase family member 14)
- RPS21 (ribosomal protein S21)
- CAPZB (capping actin protein of muscle Z-line subunit beta)
- HSP90AA1 (heat shock protein 90 alpha family class A member 1)
- AP3B1 (adaptor related protein complex 3 subunit beta 1)
- ATRX (ATRX chromatin remodeler)
- TAS2R14 (taste 2 receptor member 14)
- UNC13A (unc-13 homolog A)
- NFIA (nuclear factor I A)
- PRUNE2 (prune homolog 2 with BCH domain)
- HNRNPK (heterogeneous nuclear ribonucleoprotein K)
- RPS24 (ribosomal protein S24)
- RPL28 (ribosomal protein L28)
- ATAD2 (ATPase family AAA domain containing 2)
- NFE2L2 (NFE2 like bZIP transcription factor 2)
- SEMA3A (semaphorin 3A)
- NEBL (nebulette)
- RPS11 (ribosomal protein S11)
- ATP5F1B (ATP synthase F1 subunit beta)
- TBC1D22A (TBC1 domain family member 22A)
- RPLP0 (ribosomal protein lateral stalk subunit P0)
- PPM1L (protein phosphatase, Mg2+/Mn2+ dependent 1L)
- RPS23 (ribosomal protein S23)
- GALNT5 (polypeptide N-acetylgalactosaminyltransferase 5)
- PDE7B (phosphodiesterase 7B)
- EIF2AK2 (eukaryotic translation initiation factor 2 alpha kinase 2)
- RIGI (RNA sensor RIG-I)
- FNDC3B (fibronectin type III domain containing 3B)
- TUBB (tubulin beta class I)
- AEBP2 (AE binding protein 2)
- INTS6 (integrator complex subunit 6)
- ZNF217 (zinc finger protein 217)
- SRSF6 (serine and arginine rich splicing factor 6)
- LRPPRC (leucine rich pentatricopeptide repeat containing)
- HMGB1 (high mobility group box 1)
- DPYD (dihydropyrimidine dehydrogenase)
- ALDH3A2 (aldehyde dehydrogenase 3 family member A2)
- SRPK2 (SRSF protein kinase 2)
- SETD5 (SET domain containing 5)
- RBM39 (RNA binding motif protein 39)
- DNAJA1 (DnaJ heat shock protein family (Hsp40) member A1)
- PRKDC (protein kinase, DNA-activated, catalytic subunit)
- PTMS (parathymosin)
- RPL21 (ribosomal protein L21)
- GNAS (GNAS complex locus)
